benzylpenicillin-6839
Homo sapiens, Harmonizome dataset CMAP Signatures of Differentially Expressed Genes for Small Molecules

Set type: small molecule perturbation
Association: gene-small molecule associations by differential expression of gene following small molecule perturbation
Measurement: gene expression by microarray

Increased expression (97):
- ACACB (acetyl-CoA carboxylase beta)
- ADAM12 (ADAM metallopeptidase domain 12)
- ADAM22 (ADAM metallopeptidase domain 22)
- ADGRG1 (adhesion G protein-coupled receptor G1)
- AMPH (amphiphysin)
- APOM (apolipoprotein M)
- ASAP3 (ArfGAP with SH3 domain, ankyrin repeat and PH domain 3)
- ASB1 (ankyrin repeat and SOCS box containing 1)
- ATP10A (ATPase phospholipid transporting 10A (putative))
- ATP2B4 (ATPase plasma membrane Ca2+ transporting 4)
- BCL11A (BCL11 transcription factor A)
- BCL2L10 (BCL2 like 10)
- BET1L (Bet1 golgi vesicular membrane trafficking protein like)
- CACNA1A (calcium voltage-gated channel subunit alpha1 A)
- CDK6 (cyclin dependent kinase 6)
- CHRNA6 (cholinergic receptor nicotinic alpha 6 subunit)
- COL13A1 (collagen type XIII alpha 1 chain)
- CPN2 (carboxypeptidase N subunit 2)
- CREBZF (CREB/ATF bZIP transcription factor)
- CRYGD (crystallin gamma D)
- CTSE (cathepsin E)
- CUL3 (cullin 3)
- CUZD1 (CUB and zona pellucida like domains 1)
- DAGLA (diacylglycerol lipase alpha)
- DCN (decorin)
- DIO2 (iodothyronine deiodinase 2)
- DNAJC28 (DnaJ heat shock protein family (Hsp40) member C28)
- DUX1 (double homeobox 1)
- FEZ1 (fasciculation and elongation protein zeta 1)
- FOXP3 (forkhead box P3)
- FRMD8 (FERM domain containing 8)
- GAS7 (growth arrest specific 7)
- GCNT2 (glucosaminyl (N-acetyl) transferase 2 (I blood group))
- GJA8 (gap junction protein alpha 8)
- H1-6 (H1.6 linker histone, cluster member)
- HAAO (3-hydroxyanthranilate 3,4-dioxygenase)
- HFE (homeostatic iron regulator)
- HLA-DOA (major histocompatibility complex, class II, DO alpha)
- IL1R1 (interleukin 1 receptor type 1)
- IQCC (IQ motif containing C)
- ISG20L2 (interferon stimulated exonuclease gene 20 like 2)
- ITGB3 (integrin subunit beta 3)
- KANSL1L (KAT8 regulatory NSL complex subunit 1 like)
- KLK8 (kallikrein related peptidase 8)
- KPLCE (KPRP N-terminal and LCE C-terminal like protein)
- LGALS9 (galectin 9)
- LIN7A (lin-7 cell polarity scaffold A)
- MAGI2 (membrane associated guanylate kinase, WW and PDZ domain containing 2)
- MALL (mal, T cell differentiation protein like)
- MBNL2 (muscleblind like splicing regulator 2)
- MEF2C (myocyte enhancer factor 2C)
- MMP14 (matrix metallopeptidase 14)
- MSI1 (musashi RNA binding protein 1)
- MUC3B (mucin 3B, cell surface associated)
- MYL4 (myosin light chain 4)
- NDRG2 (NDRG family member 2)
- NDST1 (N-deacetylase and N-sulfotransferase 1)
- NR4A2 (nuclear receptor subfamily 4 group A member 2)
- NRAP (nebulin related anchoring protein)
- NUDC (nuclear distribution C, dynein complex regulator)
- OR1G1 (olfactory receptor family 1 subfamily G member 1)
- PCDH1 (protocadherin 1)
- PCDHGA9 (protocadherin gamma subfamily A, 9)
- PDE4DIP (phosphodiesterase 4D interacting protein)
- PDGFA (platelet derived growth factor subunit A)
- PIK3IP1 (phosphoinositide-3-kinase interacting protein 1)
- PIP5K1A (phosphatidylinositol-4-phosphate 5-kinase type 1 alpha)
- PKNOX1 (PBX/knotted 1 homeobox 1)
- PLLP (plasmolipin)
- PPP2R1B (protein phosphatase 2 scaffold subunit Abeta)
- PRB3 (proline rich protein BstNI subfamily 3)
- PTPN21 (protein tyrosine phosphatase non-receptor type 21)
- PVR (PVR cell adhesion molecule)
- RB1 (RB transcriptional corepressor 1)
- RFX2 (regulatory factor X2)
- RNF208 (ring finger protein 208)
- RPS28 (ribosomal protein S28)
- S100A8 (S100 calcium binding protein A8)
- SAA3P (serum amyloid A3, pseudogene)
- SCN1B (sodium voltage-gated channel beta subunit 1)
- SCNN1B (sodium channel epithelial 1 subunit beta)
- SIGLEC8 (sialic acid binding Ig like lectin 8)
- SLC35D1 (solute carrier family 35 member D1)
- SLC35E2A (solute carrier family 35 member E2A (pseudogene))
- SNCG (synuclein gamma)
- SPAM1 (sperm adhesion molecule 1)
- STATH (statherin)
- TBX5 (T-box transcription factor 5)
- TCP11L1 (t-complex 11 like 1)
- TMOD1 (tropomodulin 1)
- TNNI3 (troponin I3, cardiac type)
- TRMT44 (tRNA methyltransferase 44 homolog)
- WDTC1 (WD and tetratricopeptide repeats 1)
- YPEL1 (yippee like 1)
- ZKSCAN5 (zinc finger with KRAB and SCAN domains 5)
- ZNF155 (zinc finger protein 155)
- ZNF862 (zinc finger protein 862)

Decreased expression (97):
ABHD18, ADPRM, ANP32A-IT1, AP3M2, ASPHD1, ATP8B1, B3GNT3, BCL11B, BPGM, BTBD7, C19orf73, CA5BP1, CCDC69, CCNO, CCT6B, CD82, CDADC1, CENPO, CFAP44, CHST8, CLCN5, CLUHP3, CRYBG3, CUEDC1, DDX43,
DEAF1, DOCK1, EFNA3, EIF5A2, EXD3, FAM169A, FLCN, GAMT, GINS4, GLS2, GNG4, GUSBP3, HAUS6, HDAC11, IFI27, IFI6, IFIT1, IFT22, IRF2, ITPRID2, KREMEN2, LIF, LOC729164, MAP3K20, MEIS1,
MVP, NDUFAF7, NRSN2, NT5E, NUBPL, PARP16, PHACTR4, PIM2, PIP5K1C, PLA2G12A, PLD2, PLEKHB1, POMT2, POU2F1, PRRG4, PTBP2, PTDSS2, PTPN13, RAB3IL1, RAB5B, RALGPS2, RHPN1-AS1, RPL13P5, SAYSD1, SCD5,
SEC61A2, SEMA4D, SLC25A23, SLC35C1, SMG1, SMIM14, STRN, SUZ12P1, TIMM50, TLR5, TMC5, TRAPPC14, UBE2O, UGGT2, VAX2, ZNF280D, ZNF282, ZNF286A, ZNF442, ZNF652, ZNF721, ZNF747
